Tetracycline (hydrochloride)_CHP-212
Homo sapiens, Harmonizome dataset Tahoe Therapeutics Tahoe 100M Perturbation Atlas

Tetracycline (hydrochloride) perturbation in CHP-212 cell line (Tahoe Therapeutics)

Set type: drug perturbation
Association: gene-drug perturbation associations by differential expression of gene following drug perturbation
Measurement: gene expression by RNA-seq

Increased expression (100):
FAM13A TOP2A IGF2 SLITRK6 MEF2A ENO1 NFAT5 HILPDA PCDH9 PTPRD PDE4D SPARC VIM MYCN B2M GBE1 RPS3 HSP90AB1 RPS12 CENPF REV3L ZMIZ1 MKI67 ZFP36L1 BNIP3L
MACF1 ASPM MXI1 ATP2B4 LDHA PKM ITPRID2 HSP90AA1 PLOD2 DST SRRM2 ZNF148 RNASEH2A FLNB PTPRM LINGO2 SCARB1 SMC4 NFE2L1 WDR45B PPARG ERO1A AKAP9 SPTBN1 NFIX
BNIP3 MBD5 VEGFA RPL36 KPNB1 FTL VCAN PCBP2 YTHDC1 FNBP1 EIF2AK2 PHLDA1 ANGPTL4 FTH1 LRRFIP1 ANP32B FRMD5 NBR1 ARHGAP9 SBF2 KDM2A FAM162A PLAT RPL31 SOX9
RTN4 DTNA BPTF CDH10 AGPAT5 IFI16 PRKRIP1 COL6A2 SREK1 EFNA5 GULP1 RPL7 PHF21A RPL21 LONRF2 ATRX DDIT4 SLC2A3 APLP2 RPL36A ZNF146 TPM3 SPATS2L LIMCH1 HMGA2

Decreased expression (100):
- COL1A1 (collagen type I alpha 1 chain)
- ACTG1 (actin gamma 1)
- HSPA5 (heat shock protein family A (Hsp70) member 5)
- EXT1 (exostosin glycosyltransferase 1)
- LPIN1 (lipin 1)
- GAPDH (glyceraldehyde-3-phosphate dehydrogenase)
- DDX1 (DEAD-box helicase 1)
- NALF1 (NALCN channel auxiliary factor 1)
- FMN1 (formin 1)
- VCL (vinculin)
- COL3A1 (collagen type III alpha 1 chain)
- AOPEP (aminopeptidase O (putative))
- DDX5 (DEAD-box helicase 5)
- ZSWIM6 (zinc finger SWIM-type containing 6)
- RPL38 (ribosomal protein L38)
- ZNF804A (zinc finger protein 804A)
- NRG1 (neuregulin 1)
- SYT1 (synaptotagmin 1)
- CANX (calnexin)
- HIF1A (hypoxia inducible factor 1 subunit alpha)
- TPT1 (tumor protein, translationally-controlled 1)
- RPL4 (ribosomal protein L4)
- PTMA (prothymosin alpha)
- AHNAK (AHNAK nucleoprotein)
- HSP90B1 (heat shock protein 90 beta family member 1)
- FRMD4A (FERM domain containing 4A)
- AP3B1 (adaptor related protein complex 3 subunit beta 1)
- TRIB2 (tribbles pseudokinase 2)
- LGR5 (leucine rich repeat containing G protein-coupled receptor 5)
- TPST1 (tyrosylprotein sulfotransferase 1)
- HAND2 (heart and neural crest derivatives expressed 2)
- LMNA (lamin A/C)
- EIF1 (eukaryotic translation initiation factor 1)
- AKT3 (AKT serine/threonine kinase 3)
- MARCKS (myristoylated alanine rich protein kinase C substrate)
- PABPC1 (poly(A) binding protein cytoplasmic 1)
- SMURF2 (SMAD specific E3 ubiquitin protein ligase 2)
- TRIO (trio Rho guanine nucleotide exchange factor)
- RPL35A (ribosomal protein L35a)
- MDM2 (MDM2 proto-oncogene)
- EIF4A2 (eukaryotic translation initiation factor 4A2)
- DNAH14 (dynein axonemal heavy chain 14)
- CCND1 (cyclin D1)
- RBMS3 (RNA binding motif single stranded interacting protein 3)
- ANKRD10 (ankyrin repeat domain 10)
- NCOR1 (nuclear receptor corepressor 1)
- NCAM2 (neural cell adhesion molecule 2)
- IARS1 (isoleucyl-tRNA synthetase 1)
- CDK12 (cyclin dependent kinase 12)
- DYRK1A (dual specificity tyrosine phosphorylation regulated kinase 1A)
- LMAN1 (lectin, mannose binding 1)
- AFF4 (ALF transcription elongation factor 4)
- PRRC2C (proline rich coiled-coil 2C)
- RPL34 (ribosomal protein L34)
- CNOT1 (CCR4-NOT transcription complex subunit 1)
- MKLN1 (muskelin 1)
- THSD4 (thrombospondin type 1 domain containing 4)
- IER3 (immediate early response 3)
- DDX17 (DEAD-box helicase 17)
- GPHN (gephyrin)
- HDLBP (high density lipoprotein binding protein)
- NRIP1 (nuclear receptor interacting protein 1)
- CPED1 (cadherin like and PC-esterase domain containing 1)
- ARID4B (AT-rich interaction domain 4B)
- LRP1B (LDL receptor related protein 1B)
- ARF1 (ARF GTPase 1)
- THBS1 (thrombospondin 1)
- NREP (neuronal regeneration related protein)
- RAD21 (RAD21 cohesin complex component)
- EEF2 (eukaryotic translation elongation factor 2)
- MDN1 (midasin AAA ATPase 1)
- EPS8 (EGFR pathway substrate 8, signaling adaptor)
- AFF3 (ALF transcription elongation factor 3)
- MATR3 (matrin 3)
- TCF7L2 (transcription factor 7 like 2)
- FOXK2 (forkhead box K2)
- GLCCI1 (glucocorticoid induced 1)
- IGF1R (insulin like growth factor 1 receptor)
- TULP4 (TUB like protein 4)
- LARP4B (La ribonucleoprotein 4B)
- EIF3A (eukaryotic translation initiation factor 3 subunit A)
- NPEPPS (aminopeptidase puromycin sensitive)
- MAPK10 (mitogen-activated protein kinase 10)
- USP3 (ubiquitin specific peptidase 3)
- NAMPT (nicotinamide phosphoribosyltransferase)
- RSL1D1 (ribosomal L1 domain containing 1)
- RPL32 (ribosomal protein L32)
- PCNX4 (pecanex 4)
- NT5C2 (5'-nucleotidase, cytosolic II)
- GPATCH8 (G-patch domain containing 8)
- TAS2R14 (taste 2 receptor member 14)
- BMPR2 (bone morphogenetic protein receptor type 2)
- PTK2 (protein tyrosine kinase 2)
- FNDC3A (fibronectin type III domain containing 3A)
- PPP2CA (protein phosphatase 2 catalytic subunit alpha)
- ARID5B (AT-rich interaction domain 5B)
- POU2F1 (POU class 2 homeobox 1)
- MSI2 (musashi RNA binding protein 2)
- HNRNPK (heterogeneous nuclear ribonucleoprotein K)
- CADM2 (cell adhesion molecule 2)
